HIPK2 KD HUMAN GSE43881 SAMPLE 2873
Homo sapiens, KEA3, kinase perturbations GEO library

Content: genes that change after a single kinase is perturbed (GEO study)

Genes (336):
HNRNPA2B1, ITGAV, MRPL33, H2BC12, BROX, SCOC, HNRNPA1, YWHAZ, PSAT1, MT1HL1, SSR2, NDUFV2, TMED7, RPL7, GAGE12E, EEF1G, GAGE5, MRPL3, PHAX, OSTC, SMS, RPL37A, SF3B5, BTBD1, TMEM38B,
SELENOK, TPD52, PSMD10, MMADHC, TRMT10C, HMGN1, RPS21, PTMAP5, GTF2A1, ILF2, GAGE12C, GTF2H3, ATP5ME, ACTL6A, CKS2, TSPO, HLTF, CNIH1, RPS9, CENPH, LMAN2, ETFA, YWHAB, TOMM22, POLE3,
GCSHP5, AIDA, NACA4P, MT-ND3, ABHD10, SARAF, SMN2, HNRNPC, BZW1, SEC13, KIAA1191, HSP90AA1, PTP4A1, IGFBP3, DYNLT3, XPOT, SPTSSA, UBA3, COLEC12, SNRPE, RPL4, AMD1, ADAMTS1, C5orf15, DHX15,
CRNDE, ABRACL, ACSL1, SMNDC1, ISOC1, SLC44A1, PSMD2, HMGCS1, H4C3, COX7A2, TSNAX, SRSF11, PDIA6, GRHL2, NPTN, SRP19, TM2D3, MORF4, ANP32E, GTF2H2C, GOLM2, ORC6, TMED2, COX7A2L, NDUFA9,
STEAP1, LOC100129361, LTN1, YARS2, GUSBP15, SYPL1, GTF3C6, RPL11, RRM2B, GPX1, CKB, OR51E2, MRPL27, PAN3, TUBA1B, SEC23A, HMMR, STARD4, UQCRB, FOLH1B, GASK1B, CLTC, MAOA, SUCLA2, MRPL24,
DAD1, PSMA4, HOXA10, KHDRBS1, STEAP2, RPL10A, RPS17, UGT2B17, SLC33A1, ROMO1, CNBP, SHTN1, TCEAL1, RAD21, GARS1, NUP35, RAI14, CHAC2, SEC61B, YAP1, TMEM263, RPS8, PRKAR1A, UBE2V1, UQCRQ,
COA4, SCD, DDX21, NME1-NME2, SKIC8, RPLP0, MARCKSL1, SEC61G, EIF4H, HERC2P9, NOP58, DEPDC1B, CREB3L4, CHPT1, TMX2, CCNC, COA6, RNF11, GMNN, SELENOS, MRPS27, WNT5A, UBE2S, SELENOF, MT-CO3,
SEPHS2, ABCE1, ACADM, UGDH, TIMM13, CILK1, CTSH, S100A11, MME, HSPA8, TPT1, RPL36, PCNP, UBE2NL, MINPP1, RAN, COX4I1, FAIM, NUF2, APP, MRFAP1, MRPL21, H2AZ1, GTF2H2, EID1,
DECR1, DHX29, NBPF11, RBM3, RPS27, RPS18, ASF1A, SHCBP1, ARFGAP3, PPIL1, MRPL49, SHLD2, NUCLEOLIN, PTGES3, GOLGA8H, STT3A, DLGAP5, UGT2B15, CBX3, RPS2, PARK7, RPS27A, CLIC1, HNRNPH2, LRRN1,
TOMM6, TCEAL9, ACTG1, MSMO1, HNRNPF, C14orf119, LBR, YRDC, HSD17B4, RPL17, TERF2IP, SRP54, LAP3, PHB2, HSPA1B, RPS7, METAP1, MAGEA12, GINS1, RPLP0P6, GGH, MRPS33, SUMO2, RPL9, NUCB2,
MANF, ATP5IF1, NDUFB9, SGPP1, NDUFAF4, MT2A, CRY1, HAT1, KPNB1, MAL2, QNG1, ATP1B3, UQCRC2, PRR11, IDH1, TMEM167A, PRDX6, PBK, UBC, EIF4A1, SRSF8, NPM1, ERP29, SERP1, PSMB5,
RPL22, FOLH1, UBE2T, HERPUD1, RPL7L1, EBPL, SLC25A5, SPHAR, EIF3E, SERINC5, RHOA, RANBP6, IFT25, ECH1, GOLGA6L5P, PRDX1, ERH, MIR1244-3, CFL1, TUBB3, HIF1A, CMBL, MACIR, TWF1, PRNP,
SMC4, SDCBP, LMNB1, GPX4, TMEM123, CCT6A, DNAJB11, DPM1, PSMA7, ACADSB, KPNA2, MRPL20, TSPAN3, RPS6, TMT1A, RPS28, SLC71A1, NIPSNAP3A, TMEM106C, CHERP, NDUFAF8, TMEM147, RCN1, BCAP31, CCT3,
BLOC1S6, ACTB, PPP1R15B, EAF1, SPCS1, RCN2, ORMDL2, INSIG1, CHCHD2, GNL2, PRDX3
